# Gemcitabine_HepG2/C3A

Organism: Homo sapiens
Source: Harmonizome dataset Tahoe Therapeutics Tahoe 100M Perturbation Atlas
Set type: drug perturbation
Association: gene-drug perturbation associations by differential expression of gene following drug perturbation
Measurement: gene expression by RNA-seq

Gemcitabine perturbation in HepG2/C3A cell line (Tahoe Therapeutics)

Increased expression (100):
SERPINA1, HIVEP2, SOS1, SPTBN1, C3, HSP90AB1, ITGA2, PLOD2, ENO1, SVIL, ERRFI1, TXNRD1, FAM107B, CCL20, RALGAPA2, DSPP, TBC1D8, APLP2, EEF1A1, DDIT4, GBE1, CRIM1, EEF2, HSPD1, TRIO,
HSP90AA1, ROBO1, PDLIM5, NEDD4L, RPL3, SIK3, GCLC, MYO1B, PABPC1, EXT1, IGF2BP2, LDHA, PSME4, CRY1, AHSG, GRB10, ASPH, BIRC3, KYNU, BHLHE40, NFAT5, LMO7, SOD2, LPP, SYNE1,
AFDN, CLIC4, P4HA1, RAB10, KIF1B, ITGB1, ARL5B, FHIP1A, DSTN, NR3C1, SAMD4A, CYP1A1, GAPDH, NUP58, PAWR, SDC4, DNAJB1, UGDH, ARIH1, QKI, GAREM1, ERN1, CD109, SLC7A11, CEMIP2,
LRRTM4, PAPOLA, TF, TNFAIP3, CSGALNACT2, MBNL2, RPL4, MBNL1, NAMPT, USP47, PKM, JAK1, MACF1, NFE2L2, OPTN, GLS2, HSPA8, EIF4B, FAT1, ABTB2, RPS25, TLE4, EIF4G2, CPE, USP34

Decreased expression (100):
- MAML2 (mastermind like transcriptional coactivator 2)
- EML4 (EMAP like 4)
- IGF2 (insulin like growth factor 2)
- NPAS2 (neuronal PAS domain protein 2)
- EHBP1 (EH domain binding protein 1)
- APOB (apolipoprotein B)
- CP (ceruloplasmin)
- TMSB10 (thymosin beta 10)
- FN1 (fibronectin 1)
- GPC6 (glypican 6)
- LRMDA (leucine rich melanocyte differentiation associated)
- ROCK2 (Rho associated coiled-coil containing protein kinase 2)
- ACSL4 (acyl-CoA synthetase long chain family member 4)
- RRBP1 (ribosome binding protein 1)
- APOA2 (apolipoprotein A2)
- SLC38A2 (solute carrier family 38 member 2)
- TM4SF1 (transmembrane 4 L six family member 1)
- MT2A (metallothionein 2A)
- GNAS (GNAS complex locus)
- ZMYND8 (zinc finger MYND-type containing 8)
- VCL (vinculin)
- GPC3 (glypican 3)
- ZBTB20 (zinc finger and BTB domain containing 20)
- IGFBP1 (insulin like growth factor binding protein 1)
- NKD1 (NKD inhibitor of Wnt signaling pathway 1)
- RPLP1 (ribosomal protein lateral stalk subunit P1)
- RPL37A (ribosomal protein L37a)
- RPS19 (ribosomal protein S19)
- ATP10A (ATPase phospholipid transporting 10A (putative))
- EGR1 (early growth response 1)
- DHRS3 (dehydrogenase/reductase 3)
- RERE (arginine-glutamic acid dipeptide repeats)
- SCN9A (sodium voltage-gated channel alpha subunit 9)
- DNAH17 (dynein axonemal heavy chain 17)
- SERPINA3 (serpin family A member 3)
- PLCB1 (phospholipase C beta 1)
- FNDC3B (fibronectin type III domain containing 3B)
- ITPR2 (inositol 1,4,5-trisphosphate receptor type 2)
- GMDS (GDP-mannose 4,6-dehydratase)
- FRMD5 (FERM domain containing 5)
- RPL35A (ribosomal protein L35a)
- RPL34 (ribosomal protein L34)
- A2M (alpha-2-macroglobulin)
- TRIM26 (tripartite motif containing 26)
- RPL9 (ribosomal protein L9)
- RIGI (RNA sensor RIG-I)
- ITGAV (integrin subunit alpha V)
- RPS21 (ribosomal protein S21)
- APOE (apolipoprotein E)
- FARP1 (FERM, ARH/RhoGEF and pleckstrin domain protein 1)
- DLC1 (DLC1 Rho GTPase activating protein)
- STAT1 (signal transducer and activator of transcription 1)
- UBE2D2 (ubiquitin conjugating enzyme E2 D2)
- ZFHX3 (zinc finger homeobox 3)
- TMEM123 (transmembrane protein 123)
- NHSL1 (NHS like 1)
- MAGI2 (membrane associated guanylate kinase, WW and PDZ domain containing 2)
- SYN3 (synapsin III)
- NPR2 (natriuretic peptide receptor 2)
- MBNL3 (muscleblind like splicing regulator 3)
- MAP4K4 (mitogen-activated protein kinase kinase kinase kinase 4)
- VPS54 (VPS54 subunit of GARP complex)
- RPL38 (ribosomal protein L38)
- ARID3A (AT-rich interaction domain 3A)
- CALD1 (caldesmon 1)
- RPS27A (ribosomal protein S27a)
- AMBP (alpha-1-microglobulin/bikunin precursor)
- RNF213 (ring finger protein 213)
- GCC2 (GRIP and coiled-coil domain containing 2)
- EIF5B (eukaryotic translation initiation factor 5B)
- PTMA (prothymosin alpha)
- FTL (ferritin light chain)
- PTCHD4 (patched domain containing 4)
- TNFSF14 (TNF superfamily member 14)
- PDGFB (platelet derived growth factor subunit B)
- RAPGEF5 (Rap guanine nucleotide exchange factor 5)
- NCOA7 (nuclear receptor coactivator 7)
- SLC2A14 (solute carrier family 2 member 14)
- ARHGAP18 (Rho GTPase activating protein 18)
- ANKRD11 (ankyrin repeat domain 11)
- DST (dystonin)
- SNTB1 (syntrophin beta 1)
- ZHX2 (zinc fingers and homeoboxes 2)
- PLA2G2A (phospholipase A2 group IIA)
- BMPR2 (bone morphogenetic protein receptor type 2)
- ATP1B1 (ATPase Na+/K+ transporting subunit beta 1)
- DDX5 (DEAD-box helicase 5)
- CAMK2N1 (calcium/calmodulin dependent protein kinase II inhibitor 1)
- ACSS3 (acyl-CoA synthetase short chain family member 3)
- RPL23 (ribosomal protein L23)
- ANKRD1 (ankyrin repeat domain 1)
- CCDC146 (coiled-coil domain containing 146)
- MIDN (midnolin)
- RPL36 (ribosomal protein L36)
- LMCD1 (LIM and cysteine rich domains 1)
- MX2 (MX dynamin like GTPase 2)
- RPS6 (ribosomal protein S6)
- PTTG1IP (PTTG1 interacting protein)
- DOK6 (docking protein 6)
- MTUS1 (microtubule associated scaffold protein 1)
